# Integration Methylome Crohn Disease-Associated GSE67250 1

Organism: Homo sapiens
Source: Enrichr library RNAseq Automatic GEO Signatures Human
Set type: genes differentially expressed between conditions of a GEO RNA-seq study

Up-regulated or higher (250):
ABC14-864958H18.2, ABC7-42404400C24.1, ACSL1, ADAM11, ADAMDEC1, ADAMTS5, ADD3, AGAP1, AIRE, ALCAM, ALPK2, ANG, ANK2, ANK3, ANO4, ANTXR1, AP1S2, AR, ARHGAP42, ARL15, ARL4C, ARLN, ARMC9, ART5, ASAH1,
ATP6V0D2, ATP6V1B1, B3GALNT1, B3GALT4, BAMBI, BDH2, BDKRB2, BMF, BTG1, BTN3A3, C2CD2, CAB39L, CADM1, CAND1, CARD16, CASP1, CASP12, CC2D2B, CCN3, CCN4, CCNJL, CD14, CDH13, CDK15, CDS2,
CLCN4, CLIC2, CLIC6, CNNM2, CNTN1, COL24A1, COLEC10, CPED1, CSPP1, CTB-50E14.5, CTD-2207O23.10, CXCL14, CYP26B1, DAAM2, DCDC2, DEPP1, DIO2, DNASE1L1, DUSP10, DYRK3, EIF4E3, ELK3, EMID1, ENPP5, ESPNL,
ETS1, ETS2, FAM117B, FAXDC2, FLI1, FOXF2, FRZB, GAD1, GADD45G, GAREM1, GBP4, GDPD1, GNAI1, GNPTAB, GPC4, GPRC5B, GRAMD1C, GRIA4, GRK5, GSTT1, GTF2IP4, HABP2, HIP1R, HSD17B11, HSD17B14,
ICOSLG, IFI27, IGF1, IRF2BP2, ITGA8, ITM2C, ITPKB, ITPR2, ITSN1, KALRN, KBTBD11-OT1, KIAA0408, KIT, KLHL24, L3MBTL3, LAMP3, LBP, LEF1, LGALS9, LHFPL2, LIMCH1, LMBRD1, LPAR6, MAF, MAFB,
MALRD1, MAP3K1, MAPRE2, MARCKSL1, MBOAT1, MCTP2, MEX3A, MIMS2, MITF, MOB3B, MSX2, MX1, MYO6, NDRG4, NEO1, NHSL1, NOX4, NPHP3-ACAD11, NPR3, NT5C2, NUDT4, OBSCN, OSGIN2, P2RX7, PAG1,
PBXIP1, PCDHGA10, PCDHGB3, PCSK6, PDE8A, PDGFC, PDK4, PERP, PGPEP1, PGR, PHACTR2, PIK3AP1, PIK3IP1, PIK3R3, PITPNM2, PKD1L1, PLA2G4C, PLCH1, PLCL1, PLEKHA5, PLPP4, PLXNC1, PPM1D, PREX2, PRRG1,
PRXL2A, PTGDS, PTPRM, RAB11FIP1, RAB31, RAB38, RAC2, RAI14, RANBP17, RAPGEF5, RCN2, RERG, RFTN1, RHOBTB1, RNASEL, RNF144A, RNF150, RORB, RP11-343C2.9, SALL2, SASH1, SAT1, SCN3A, SCUBE2, SELENOP,
SEMA6D, SERINC5, SGK1, SGK3, SIRPB1, SLA, SLC12A8, SLC16A4, SLC35D1, SLC35F1, SLC40A1, SNX10, SOX4, SRD5A1, SRPX, ST3GAL5, STK32A, STK38L, STON1, SUN1, TANC1, TCEAL7, TEC, TFDP2, TLE4,
TLR4, TM2D1, TMEFF1, TMEM123, TMEM164, TMEM26, TMEM35A, TMOD1, TMTC4, TNS3, TP53INP1, TP53INP2, TRIM22, TRIM63, TSPAN11, TSPAN12, TSPAN9, UGCG, VASH2, VAT1L, YPEL4, ZFTA, ZHX2, ZNF704, ZRANB1

Down-regulated or lower (250):
ABCA3, AC138969.4, ACOT4, ADA, ADAM33, ADAMTSL1, ADH1A, ADH1B, ADH6, ADISSP, ADM2, AGAP7P, AMD1, AOC3, AOC4P, ARHGEF4, ARTN, ASAH2B, ASNS, ATP10A, AVEN, BAIAP2L2, BDNF, BMPER, C1QTNF9B,
C6orf132, CACNA1H, CALHM6, CAPG, CAPN15, CAV1, CAVIN3, CCDC8, CCL13, CCL2, CCL7, CD320, CD55, CDH3, CDKN2C, CDR2, CEBPG, CFD, CGREF1, CH25H, CHRDL2, CIDEB, CLCF1, CLEC18A, CLIC3,
CLU, CMSS1, CNTNAP3, COL5A3, COL6A2, COTL1, COX20, CRABP2, CXCL10, CXCL16, CYP24A1, DACT2, DBNDD2, DNMBP, DOK5, DPH2, DRD4, DUSP5, EFNA5, EIF4EBP1, ENPP7P4, ENTPD6, EPS8L2, EXOSC6, EYA2,
EZR, F8A1, FAM124A, FAM86C1P, FAM86DP, FAM86FP, FAM86HP, FAT3, FBLL1, FBLN1, FBXL22, FGF5, FHL3, FLNA, FLNC, FMO3, GALNT12, GDF10, GNAZ, GOLGA2P7, GPAT3, HAPLN3, HGS, HIC1, HSD17B6,
HSPB1P1, HSPB6, ID4, IGFBP3, IL16, IL33, IMPA2, INHBE, INTS4P2, INTU, IPO4, IQSEC3, ITGA5, KCNH2, KCNJ12, KCNK1, KCNK12, KCNK15, KCTD15, KLHL23, LILRA6, LLNLF-187D8.1, LMOD1, LOC102724560, LOXL1,
MAPK15, MARVELD3, MESP1, MRGPRF, MTHFD2, MYADM, MYBBP1A, MYC, MYH11, MYOCD, NAP1L2, NKD2, NME1, NME1-NME2, NPAS2, NPAS4, NPDC1, NR4A1, NUDT10, ODC1, OSR2, OXCT2, PARP3, PCDHGC5, PDF,
PDLIM7, PEG10, PFAS, PFN1, PIPOX, PITX1, PLCB3, PLEKHG4, PLXNA4, POLR3H, PPFIA4, PPRC1, PPT2-EGFL8, PRDM16, PRELID3A, PROCR, PRRX2, PSMG4, PTGER2, PTGES3L-AARSD1, PTGIS, PUS1, PYCR1, QSOX1, RARRES2,
RASGRP1, RBM38, RGMB, RGPD2, RHEBL1, RIDA, RP11-22B23.1, SACK1H, SCARA3, SERINC2, SERPINA3, SERPINF1, SH3BGRL3, SLC17A9, SLC1A4, SLC1A5, SLC2A4, SLC2A4RG, SLC48A1, SLC7A1, SLC7A5, SLIT2, SMTN, SNCG, SNTB2,
SNX21, SORBS1, SPOCD1, SPOCK1, SRM, STC2, STEAP1, STEAP2, STX1A, SYT7, SYTL2, TAFA5, TESK1, TFPI2, TGFBR3L, TIMM10, TINAGL1, TMEM131L, TMEM97, TNFAIP6, TNS1, TPD52L1, TPSG1, TRABD2B, TRAP1,
TRIB3, TRIM7, TRIOBP, TRMT9B, TRNP1, TSPAN2, TUBA1B, TUBB6, TUBG1, USP53, VARS1, VASP, VEGFA, WDR18, WFDC1, WFDC3, WIPF3, WNT2B, XBP1, XPNPEP2, YBX3, ZFHX2, ZNF239, ZNF668, ZYX

Study: GSE67250
